Organism: Homo sapiens
Source: Harmonizome dataset LINCS L1000 CMAP Signatures of Differentially Expressed Genes for Small Molecules
Set type: small molecule perturbation
Association: gene-small molecule associations by differential expression of gene following small molecule perturbation
Measurement: gene expression by L1000 assay

Increased expression (49):
- 1060P11.3
- AMIGO2 (adhesion molecule with Ig like domain 2)
- ARID5B (AT-rich interaction domain 5B)
- ATF3 (activating transcription factor 3)
- AZU1 (azurocidin 1)
- CCN2 (cellular communication network factor 2)
- CDKN1A (cyclin dependent kinase inhibitor 1A)
- CFD (complement factor D)
- CHIC2 (cysteine rich hydrophobic domain 2)
- CITED2 (Cbp/p300 interacting transactivator with ED-rich tail 2)
- DNMBP (dynamin binding protein)
- DOK5 (docking protein 5)
- DSP (desmoplakin)
- EDN1 (endothelin 1)
- EFNA1 (ephrin A1)
- EGR1 (early growth response 1)
- ELANE (elastase, neutrophil expressed)
- F2RL1 (F2R like trypsin receptor 1)
- FLG (filaggrin)
- FLRT2 (fibronectin leucine rich transmembrane protein 2)
- FOSB (FosB proto-oncogene, AP-1 transcription factor subunit)
- GADD45A (growth arrest and DNA damage inducible alpha)
- GADD45B (growth arrest and DNA damage inducible beta)
- GEM (GTP binding protein overexpressed in skeletal muscle)
- HDAC9 (histone deacetylase 9)
- HES1 (hes family bHLH transcription factor 1)
- HEY1 (hes related family bHLH transcription factor with YRPW motif 1)
- HSD17B11 (hydroxysteroid 17-beta dehydrogenase 11)
- ID3 (inhibitor of DNA binding 3)
- JUN (Jun proto-oncogene, AP-1 transcription factor subunit)
- KLF4 (KLF transcription factor 4)
- KYNU (kynureninase)
- LIPG (lipase G, endothelial type)
- LORICRIN (loricrin cornified envelope precursor protein)
- MPO (myeloperoxidase)
- MYC (MYC proto-oncogene, bHLH transcription factor)
- NEDD9 (neural precursor cell expressed, developmentally down-regulated 9)
- NFIL3 (nuclear factor, interleukin 3 regulated)
- PMAIP1 (phorbol-12-myristate-13-acetate-induced protein 1)
- PRTN3 (proteinase 3)
- PTGS2 (prostaglandin-endoperoxide synthase 2)
- RDX (radixin)
- RGCC (regulator of cell cycle)
- SNX13 (sorting nexin 13)
- SOX4 (SRY-box transcription factor 4)
- SOX9 (SRY-box transcription factor 9)
- SULT1C2 (sulfotransferase family 1C member 2)
- TCF7L2 (transcription factor 7 like 2)
- TIPARP (TCDD inducible poly(ADP-ribose) polymerase)

Decreased expression (41):
- NETO2 (neuropilin and tolloid like 2)
- SCNN1A (sodium channel epithelial 1 subunit alpha)
- MLPH (melanophilin)
- SOX11 (SRY-box transcription factor 11)
- XYLT1 (xylosyltransferase 1)
- MAP7 (microtubule associated protein 7)
- FOLR1 (folate receptor alpha)
- PRUNE2 (prune homolog 2 with BCH domain)
- TMEM158 (transmembrane protein 158)
- BASP1 (brain abundant membrane attached signal protein 1)
- DNAJC12 (DnaJ heat shock protein family (Hsp40) member C12)
- TBC1D9B (TBC1 domain family member 9B)
- KAZN (kazrin, periplakin interacting protein)
- MARCKSL1 (MARCKS like 1)
- PTP4A2 (protein tyrosine phosphatase 4A2)
- AGTR1 (angiotensin II receptor type 1)
- LUM (lumican)
- SERPINI1 (serpin family I member 1)
- PPBP (pro-platelet basic protein)
- DDIT4 (DNA damage inducible transcript 4)
- CXCL12 (C-X-C motif chemokine ligand 12)
- SLC27A2 (solute carrier family 27 member 2)
- ACAT2 (acetyl-CoA acetyltransferase 2)
- ALDH3A1 (aldehyde dehydrogenase 3 family member A1)
- CDH6 (cadherin 6)
- LAMA3 (laminin subunit alpha 3)
- GALNT14 (polypeptide N-acetylgalactosaminyltransferase 14)
- MAN1A1 (mannosidase alpha class 1A member 1)
- RBP1 (retinol binding protein 1)
- LEF1 (lymphoid enhancer binding factor 1)
- ALDH3A2 (aldehyde dehydrogenase 3 family member A2)
- CLDN7 (claudin 7)
- SPP1 (secreted phosphoprotein 1)
- NPY1R (neuropeptide Y receptor Y1)
- KRT19 (keratin 19)
- GLUL (glutamate-ammonia ligase)
- GUCY1A1 (guanylate cyclase 1 soluble subunit alpha 1)
- MAPKAPK5 (MAPK activated protein kinase 5)
- GREB1 (growth regulating estrogen receptor binding 1)
- SLC4A4 (solute carrier family 4 member 4)
- NID2 (nidogen 2)

Gene set: BRD-K99252563_QL-XII-47_HS578T_3_h_1.11_um
